Organism: Homo sapiens
Source: Enrichr library LINCS L1000 Chem Pert
Set type: genes differentially expressed after treatment with a drug or compound
Resource: https://clue.io/

Up-regulated or higher (152):
ABCA1, ADAMDEC1, ADH1B, AK5, ALDH1A3, ALOX5, AMFR, ANGPTL2, ANK3, ANXA1, AOC1, ARL4C, AXL, BANK1, BMP5, CA11, CA4, CAV1, CAV2, CBR3, CCL4, CD3D, CD9, CDH11, CEACAM6,
CEP70, CHN1, CILP, CITED2, CKB, CLEC7A, CLU, COL1A2, COL3A1, COL5A2, COL6A1, COL6A3, CSF2RB, CSRP2, CST7, CXCL13, CYP27B1, CYP4B1, DEFA4, DMXL2, ECM1, EFS, EGR1, EID1, EMP1,
ENPP2, EPHX1, EXPH5, F3, FMO2, FOS, FOSB, FXYD3, FZD7, G0S2, GALNT12, GALNT7, GJA1, GPM6A, GPNMB, GPRASP1, GSTP1, GULP1, HBE1, HCAR3, IFITM1, IGFBP3, IGFBP7, IL2RG, IL7R,
IRF6, KCNJ2, KCNMA1, KCNS3, LDB2, LTBP1, MAGEA3, MAGEA6, MAOA, MED13L, MGP, MME, MMP12, MMP9, MOXD1, MT1E, MT1F, MT1G, MT1HL1, MT1M, MT1X, NEBL, NFAT5, NQO2, NRIP3,
NTS, OSBPL1A, P4HTM, PALLD, PARM1, PDE4A, PER2, PFN2, PLPBP, PLS3, PLVAP, POSTN, PRG2, PRKAR2B, PSD3, PSMB9, RAB25, RAB31, RAC2, RCAN1, RELB, RUNX1T1, SCGB1A1, SCPEP1, SELENBP1,
SELENOW, SERPINA1, SERPINF1, SERPINI1, SHOX2, SLC22A4, SLC39A8, SPARCL1, SPIB, SPINT2, SRI, ST3GAL5, SYT1, TIMP3, TMEM45A, TNFSF10, TRBC1, TREM1, TSPAN31, TSPAN7, TUSC3, TXNIP, UGDH, WIF1, XIST,
ZNF264, ZNF423

Down-regulated or lower (59):
VCP KRT14 PUF60 CA2 NOP56 TIMM9 USP22 TM4SF1 SLC38A2 TLE1 ERBB2 PCM1 ATP1B1 AMD1 TXLNA HSPH1 TOP2A HMGCS1 CASP7 PBK NET1 CDC25A HSPA8 HMOX1 CEBPA
SLC16A3 DHRS2 XBP1 ASCC3 KRT17 RAE1 HSPA1A TGFBR2 IVNS1ABP ARHGAP29 SESN1 DNAJB1 NOC3L PUM1 PARP2 GLDC TMEM97 BUB3 ERBB3 ATG3 CEBPB RAN SOX9 TNFRSF10B PCNA
COASY MELK TRIB3 LASP1 PNP ECD KRT23 DNAJA1 MARCKS

Gene set: LJP005 HEPG2 24H-CGP-60474-1.11
